Organism: Homo sapiens
Source: Harmonizome dataset LINCS L1000 CMAP Chemical Perturbation Consensus Signatures
Set type: small molecule perturbation
Association: gene-small molecule associations by differential expression of gene following small molecule perturbation
Measurement: gene expression by L1000 assay

Increased expression (66):
PFKL, MEF2C, BAD, GFOD1, U2AF1, NUSAP1, CBR3, MAPKAPK2, CD93, CREB1, HAT1, CD320, KANSL1L, CALHM2, RAB11FIP2, CACNB2, NR1H2, SNHG3, CAMK1, E2F8, IL4, UBFD1, CAST, ZNF112, DMC1,
MMRN1, RCBTB2, TYMS, GRIK1, IFT57, ADAMTS8, FEZF2, DOCK3, GPER1, B2M, GPR22, EPHA7, HYAL4, PRPF40A, WIPI2, ZNF271P, DDOST, TBR1, AJAP1, ATP6V0D1, EHBP1L1, KRT13, EIF4A1, MAPKAPK3, CPSF6,
FBXO40, SREK1IP1, KCNK15, NDUFAF7, HADHA, PITPNB, ICAM4, LHX6, GABRA3, MMRN2, CD34, TCFL5, AGL, FOSB, SH2B2, ADCYAP1R1

Decreased expression (54):
- PLEKHJ1 (pleckstrin homology domain containing J1)
- KTN1 (kinectin 1)
- CDC20 (cell division cycle 20)
- PPP1R13B (protein phosphatase 1 regulatory subunit 13B)
- HACD3 (3-hydroxyacyl-CoA dehydratase 3)
- CDKN1B (cyclin dependent kinase inhibitor 1B)
- APOE (apolipoprotein E)
- VAV3 (vav guanine nucleotide exchange factor 3)
- MT2A (metallothionein 2A)
- GAGE1 (G antigen 1)
- CHGB (chromogranin B)
- SLC13A3 (solute carrier family 13 member 3)
- CCR7 (C-C motif chemokine receptor 7)
- GK3 (glycerol kinase 3)
- ANK1 (ankyrin 1)
- TFCP2L1 (transcription factor CP2 like 1)
- NTS (neurotensin)
- ITK (IL2 inducible T cell kinase)
- ADGRE5 (adhesion G protein-coupled receptor E5)
- FAM163A (family with sequence similarity 163 member A)
- TLR4 (toll like receptor 4)
- ASCL3 (achaete-scute family bHLH transcription factor 3)
- PRKCQ (protein kinase C theta)
- PTRH2 (peptidyl-tRNA hydrolase 2)
- SELPLG (selectin P ligand)
- OPTN (optineurin)
- KCNJ1 (potassium inwardly rectifying channel subfamily J member 1)
- CLCN2 (chloride voltage-gated channel 2)
- TIMM9 (translocase of inner mitochondrial membrane 9)
- MPP1 (MAGUK p55 scaffold protein 1)
- IL15RA (interleukin 15 receptor subunit alpha)
- BEAN1 (brain expressed associated with NEDD4 1)
- NPHS2 (NPHS2 stomatin family member, podocin)
- DRD2 (dopamine receptor D2)
- MT1X (metallothionein 1X)
- ATP7B (ATPase copper transporting beta)
- USH1C (USH1 protein network component harmonin)
- RHOBTB1 (Rho related BTB domain containing 1)
- TRPV1 (transient receptor potential cation channel subfamily V member 1)
- VIPR1 (vasoactive intestinal peptide receptor 1)
- UMOD (uromodulin)
- FGF1 (fibroblast growth factor 1)
- MS4A5 (membrane spanning 4-domains A5)
- FPR2 (formyl peptide receptor 2)
- RAB31 (RAB31, member RAS oncogene family)
- BCL2L14 (BCL2 like 14)
- SIX3 (SIX homeobox 3)
- OARD1 (O-acyl-ADP-ribose deacylase 1)
- GIMAP5 (GTPase, IMAP family member 5)
- EDEM1 (ER degradation enhancing alpha-mannosidase like protein 1)
- CD8B (CD8 subunit beta)
- SLC5A2 (solute carrier family 5 member 2)
- LINC00574 (long independently transcribed non-coding RNA 574)
- PROX1 (prospero homeobox 1)

Set: LIVF001-006
